Set: GSK2334470
Species: Homo sapiens
Database: Harmonizome dataset DeepCoverMOA Drug Mechanisms of Action
Link: https://pubchem.ncbi.nlm.nih.gov/compound/46215815
Set type: drug perturbation
Association: gene-small molecule associations by differential expression of gene following small molecule perturbation
Measurement: protein expression by mass spectrometry

High expression (100):
PDCD4 NR4A2 TSPAN3 SERPINE1 ARG2 FGFBP1 LTBP3 TRIM2 CTHRC1 ABTB1 APOB DUSP4 FDFT1 HMGCR INPP5J CD63 MT2A SCD EGR1 H1-0 MT1E SLC43A2 SQLE HMGCS1 SBSN
IRS2 PPL GRB7 MT1X IDI1 TM7SF2 MT1L GLRX PCMTD2 PPP1R15A MSMO1 COQ8A NT5E SYBU OS9 CYP51A1 PDLIM3 HECA SYTL1 CPA4 ACSS2 RBL2 ITPRIPL2 ITGB4 ABLIM2
PABIR2 LRP10 JAG1 C4BPA NR1D1 H6PD FOXO1 CRELD2 AHNAK2 LRP11 ALDH6A1 RTN4R HSD17B7 SDHAF4 NDRG1 FBXL20 EVPL SLC38A10 CUX2 CAV1 COL14A1 DHCR7 RNASE4 HSPG2 AKAP12
PLEC MMAB SPATA13 RHBDD1 VSIR KLHL36 CRELD1 MISP3 TMC4 ABCA7 WIPI1 FBXL8 HECW2 FIZ1 PCMTD1 PRG4 RNF145 DUSP6 ERG28 MBNL2 MYH15 ITM2C HSPA5 VGF CAVIN3

Low expression (99):
- ZRANB1 (zinc finger RANBP2-type containing 1)
- ALDH1L2 (aldehyde dehydrogenase 1 family member L2)
- SESN2 (sestrin 2)
- ANKRD24 (ankyrin repeat domain 24)
- ADM (adrenomedullin)
- CCNB1 (cyclin B1)
- TPGS2 (tubulin polyglutamylase complex subunit 2)
- COA4 (cytochrome c oxidase assembly factor 4 homolog)
- KLHL21 (kelch like family member 21)
- PLK1 (polo like kinase 1)
- TROAP (trophinin associated protein)
- DDB2 (damage specific DNA binding protein 2)
- JDP2 (Jun dimerization protein 2)
- UBE2C (ubiquitin conjugating enzyme E2 C)
- UBE2S (ubiquitin conjugating enzyme E2 S)
- TOR4A (torsin family 4 member A)
- RND3 (Rho family GTPase 3)
- SLC1A3 (solute carrier family 1 member 3)
- KNSTRN (kinetochore localized astrin (SPAG5) binding protein)
- HERC3 (HECT and RLD domain containing E3 ubiquitin protein ligase 3)
- WDR53 (WD repeat domain 53)
- UBE2L6 (ubiquitin conjugating enzyme E2 L6)
- TYMS (thymidylate synthetase)
- STYK1 (STY kinase 1)
- NAV2 (neuron navigator 2)
- AURKA (aurora kinase A)
- SHCBP1 (SHC binding and spindle associated 1)
- CHMP4C (charged multivesicular body protein 4C)
- CENPE (centromere protein E)
- ACTBL2 (actin beta like 2)
- JPT1 (Jupiter microtubule associated homolog 1)
- PTTG1 (PTTG1 regulator of sister chromatid separation, securin)
- VDR (vitamin D receptor)
- ARMC7 (armadillo repeat containing 7)
- YRDC (yrdC N6-threonylcarbamoyltransferase domain containing)
- BUB1 (BUB1 mitotic checkpoint serine/threonine kinase)
- PROCR (protein C receptor)
- CDC123 (cell division cycle 123)
- RMDN2 (regulator of microtubule dynamics 2)
- SESN1 (sestrin 1)
- ASB6 (ankyrin repeat and SOCS box containing 6)
- KCTD17 (potassium channel tetramerization domain containing 17)
- TTC31 (tetratricopeptide repeat domain 31)
- BUB1B (BUB1 mitotic checkpoint serine/threonine kinase B)
- CYTH3 (cytohesin 3)
- TIGD1 (tigger transposable element derived 1)
- AZIN1 (antizyme inhibitor 1)
- SEMA7A (semaphorin 7A (JohnMiltonHagen blood group))
- ZNF280B (zinc finger protein 280B)
- SMTN (smoothelin)
- CEP72 (centrosomal protein 72)
- DUS3L (dihydrouridine synthase 3 like)
- DLGAP5 (DLG associated protein 5)
- TOP2A (DNA topoisomerase II alpha)
- CDC20 (cell division cycle 20)
- NES (nestin)
- SACK1D (scaffolding CK1 anchoring protein D)
- AAGAB (alpha and gamma adaptin binding protein)
- TTC38 (tetratricopeptide repeat domain 38)
- PRKX (protein kinase cAMP-dependent X-linked catalytic subunit)
- NEK6 (NIMA related kinase 6)
- KMT5A (lysine methyltransferase 5A)
- WSB2 (WD repeat and SOCS box containing 2)
- PLIN2 (perilipin 2)
- RFK (riboflavin kinase)
- SAPCD2 (suppressor APC domain containing 2)
- IPPK (inositol-pentakisphosphate 2-kinase)
- CCNB2 (cyclin B2)
- POLR1H (RNA polymerase I subunit H)
- SPAG5 (sperm associated antigen 5)
- YDJC (YdjC chitooligosaccharide deacetylase homolog)
- PBK (PDZ binding kinase)
- INCENP (inner centromere protein)
- RCHY1 (ring finger and CHY zinc finger domain containing 1)
- ZCCHC2 (zinc finger CCHC-type containing 2)
- SELENOW (selenoprotein W)
- ESPL1 (extra spindle pole bodies like 1, separase)
- SOX4 (SRY-box transcription factor 4)
- NKIRAS1 (NFKB inhibitor interacting Ras like 1)
- MYO10 (myosin X)
- KIF2C (kinesin family member 2C)
- SGO2 (shugoshin 2)
- BORA (BORA aurora kinase A activator)
- ZUP1 (zinc finger containing ubiquitin peptidase 1)
- DONSON (DNA replication fork stabilization factor DONSON)
- FPGS (folylpolyglutamate synthase)
- SHQ1 (SHQ1, H/ACA ribonucleoprotein assembly factor)
- BCAR3 (BCAR3 adaptor protein, NSP family member)
- ZNF320 (zinc finger protein 320)
- TTK (TTK protein kinase)
- NFE2L1 (NFE2 like bZIP transcription factor 1)
- EFNB2 (ephrin B2)
- TPX2 (TPX2 microtubule nucleation factor)
- CALCOCO2 (calcium binding and coiled-coil domain 2)
- RAP1GAP (RAP1 GTPase activating protein)
- RNF25 (ring finger protein 25)
- KRT222 (keratin 222)
- ANLN (anillin, actin binding protein)
- AXIN2 (axin 2)
